# dextromethorphan-6300

Organism: Homo sapiens
Source: Enrichr library Old CMAP
Set type: genes differentially expressed after treatment with a drug or compound
Resource: http://www.broadinstitute.org/cmap/

Up-regulated or higher (100):
AADAC, ACBD4, AKAP8L, AOC2, ARHGAP22, ARHGEF9, ATAD5, ATXN8OS, B3GNT4, BCL2, BTRC, CACNG4, CCNP, CHRNA10, CHRNA4, CLDN11, CPLANE1, CPNE7, CR1, DDR1-DT, DNAJB12, DNASE1L3, DOCK10, DSTYK, EFNA3,
EFR3B, ENOX1, ERC2-IT1, ERMAP, ESR1, FCAR, FCGR2A, FGF2, FGL1, FLT1, FXYD3, GOLGA2, HEMK1, HERPUD1, HIF1AN, HOXA1, IFI6, IGL, IL22RA1, KBTBD11, KRT86, LHX2, LINC00652, LOC100288640, LOC51152,
LOX, LY6G6C, METTL25B, MLLT3, MMP24, MYO1F, MYOZ3, N4BP1, NAAA, NCAPH2, NFATC3, NME5, NPEPL1, PDE4DIP, PER1, PMS2P2, PTPN21, RAB27B, RAB3A, RAB3IL1, RBMS2, RTEL1, RWDD2A, SCARF1, SCN8A,
SIX2, SLC37A1, STXBP6, TAF1, TBC1D17, TBC1D30, TBXT, TIMELESS, TNS1, TOM1, TRA2A, TRABD, TRIM15, TSKU, TTC9, TUT1, UBXN1, UCP2, UGT8, UMOD, WNK1, WWOX, ZNF224, ZNF276, ZNF573

Down-regulated or lower (100):
- ADGRG2 (adhesion G protein-coupled receptor G2)
- AGO3 (argonaute RISC catalytic component 3)
- ANOS1 (anosmin 1)
- AP4M1 (adaptor related protein complex 4 subunit mu 1)
- ARSJ (arylsulfatase family member J)
- ATF7IP2 (activating transcription factor 7 interacting protein 2)
- BATF3 (basic leucine zipper ATF-like transcription factor 3)
- BEX1 (brain expressed X-linked 1)
- BGLAP (bone gamma-carboxyglutamate protein)
- BICRA (BRD4 interacting chromatin remodeling complex associated protein)
- C1orf115 (chromosome 1 open reading frame 115)
- C1orf159 (chromosome 1 open reading frame 159)
- C1RL (complement C1r subcomponent like)
- CCDC106 (coiled-coil domain containing 106)
- CCDC85C (coiled-coil domain containing 85C)
- CCNT1 (cyclin T1)
- CDK3 (cyclin dependent kinase 3)
- CEMIP2 (cell migration inducing hyaluronidase 2)
- CHCHD3 (coiled-coil-helix-coiled-coil-helix domain containing 3)
- CHMP6 (charged multivesicular body protein 6)
- CINP (cyclin dependent kinase 2 interacting protein)
- CISH (cytokine inducible SH2 containing protein)
- CLDN15 (claudin 15)
- CLDND1 (claudin domain containing 1)
- COPS7B (COP9 signalosome subunit 7B)
- DDX6 (DEAD-box helicase 6)
- DENND4A (DENN domain containing 4A)
- EHD3 (EH domain containing 3)
- EPPK1 (epiplakin 1)
- F3 (coagulation factor III, tissue factor)
- F8 (coagulation factor VIII)
- FAAP100 (FA core complex associated protein 100)
- FANCF (FA complementation group F)
- FHOD1 (formin homology 2 domain containing 1)
- FUZ (fuzzy planar cell polarity protein)
- GAL3ST4 (galactose-3-O-sulfotransferase 4)
- GALNT12 (polypeptide N-acetylgalactosaminyltransferase 12)
- GNA13 (G protein subunit alpha 13)
- GRAMD4 (GRAM domain containing 4)
- H2AC17 (H2A clustered histone 17)
- HMOX1 (heme oxygenase 1)
- HOOK2 (hook microtubule tethering protein 2)
- IFT54 (intraflagellar transport 54)
- IFT56 (intraflagellar transport 56)
- INCENP (inner centromere protein)
- KATNBL1 (katanin regulatory subunit B1 like 1)
- KIAA0753 (KIAA0753)
- KYAT1 (kynurenine aminotransferase 1)
- LOC171220
- MAN2B2 (mannosidase alpha class 2B member 2)
- MCM10 (minichromosome maintenance 10 replication initiation factor)
- MCM9 (minichromosome maintenance 9 homologous recombination repair factor)
- MEIS1 (Meis homeobox 1)
- MFSD11 (major facilitator superfamily domain containing 11)
- MICALL2 (MICAL like 2)
- MN1 (MN1 proto-oncogene, transcriptional regulator)
- MYO19 (myosin XIX)
- MYO1D (myosin ID)
- NPM3 (nucleophosmin/nucleoplasmin 3)
- OGDH (oxoglutarate dehydrogenase)
- ONECUT2 (one cut homeobox 2)
- P2RX5 (purinergic receptor P2X 5)
- PACS1 (phosphofurin acidic cluster sorting protein 1)
- PACSIN3 (protein kinase C and casein kinase substrate in neurons 3)
- PDE12 (phosphodiesterase 12)
- PHLPP1 (PH domain and leucine rich repeat protein phosphatase 1)
- PILRB (paired immunoglobin like type 2 receptor beta)
- PIP5K1C (phosphatidylinositol-4-phosphate 5-kinase type 1 gamma)
- PLA2G4A (phospholipase A2 group IVA)
- PLEKHA6 (pleckstrin homology domain containing A6)
- PLEKHO2 (pleckstrin homology domain containing O2)
- PRAME (PRAME nuclear receptor transcriptional regulator)
- PRPH (peripherin)
- PTPN13 (protein tyrosine phosphatase non-receptor type 13)
- PTPN6 (protein tyrosine phosphatase non-receptor type 6)
- PUS7L (pseudouridine synthase 7 like)
- RABL3 (RAB, member of RAS oncogene family like 3)
- RGS17 (regulator of G protein signaling 17)
- RIGI (RNA sensor RIG-I)
- RNF121 (ring finger protein 121)
- RPAP2 (RNA polymerase II associated protein 2)
- SEMA3A (semaphorin 3A)
- SH3TC2 (SH3 domain and tetratricopeptide repeats 2)
- SLC19A2 (solute carrier family 19 member 2)
- SLC25A10 (solute carrier family 25 member 10)
- SLC25A23 (solute carrier family 25 member 23)
- SND1-IT1 (SND1 intronic transcript 1)
- SNIP1 (Smad nuclear interacting protein 1)
- SNX24 (sorting nexin 24)
- STAC (SH3 and cysteine rich domain)
- TIMM50 (translocase of inner mitochondrial membrane 50)
- TMEM62 (transmembrane protein 62)
- TRDMT1 (tRNA aspartic acid methyltransferase 1)
- VASP (vasodilator stimulated phosphoprotein)
- XK (X-linked Kx blood group antigen, Kell and VPS13A binding protein)
- ZBTB10 (zinc finger and BTB domain containing 10)
- ZHX2 (zinc fingers and homeoboxes 2)
- ZNF134 (zinc finger protein 134)
- ZNF668 (zinc finger protein 668)
- ZNF8 (zinc finger protein 8)
